Silenced gene: PPTC7
Species: Homo sapiens
Database: CM4AI KOLF21J CRISPRi Gene Perturbation Atlas, Harmonizome

Up-regulated genes (221):
GLUD2 FNDC9 PLPP4 PF4V1 GCOM1 ZMYND15 IL17B DERPC NPFF LIX1 CFAP47 PRB2 CHTF8 DDTL ADCY5 UBE2L3 HAPLN2 SPATC1L CSTL1 ERAS MYEOV GH1 TBC1D3I DMTN TMPRSS3
ZBTB48 LY6K OR9H1 ARHGDIG TRH BTG2 CACNA1F THSD1 ZNF560 C11orf16 ZBED6 CTAGE9 HEPACAM SLCO4A1 ELAVL4 SMAP1 F2 CCDC112 HIGD2B ADAM18 LRRK2 MISP SLC29A4 LIPF SGK1
SLCO2B1 ANXA10 PZP PPARGC1A KCNK3 CCDC197 PLA2G3 OOSP1 NTRK1 IGSF10 METTL1 ANKS4B IL1R2 R3HDML PGA3 COPA HIPK2 OR2F1 LOC107986837 TMPRSS11D PTPN22 RIMS3 PCDHGB4 THSD7A ADCY4
DIRAS2 NMBR RGS14 SLC36A2 EPDR1 OPN4 ITGAX BRAF C3orf80 PIWIL3 TMEM86B B4GALT5 SCN3A CIROZ MMP20 FOLR1 ATP10B OR52N5 TPCN1 TRPV5 MOB1A ZPLD1 SUPT20HL1 MYMK XCR1
PLEK2 NXF3 PLA2G2C RIMBP3C LEP ZPBP EDN3 SLX1B H2BW1 OR56B2 ZNF547 PKD2L1 STAG3 NXPE2 IL4 LEPROTL1 DUSP13B POC1A PCDHA7 USP15 FLII FOXP3 PMP2 GATA5 ZNF726
FGL2 COX6A2 TAS2R10 TSGA10IP HCRTR2 IFNE C3orf22 EIF2S3B RGPD5 TMEM263 MAGED4 TGM3 ROBO4 AKR1C2 MAGIX CSNK2A3 CRYZL2P-SEC16B PAQR3 IL1A GNG8 SLC5A7 CBLN3 AQP1 ERICH6B CACNA2D4
GDA MARK1 NPIPB9 C18orf63 CHRND TDRD6 ANK1 PKD1L1 SERPINA11 ABCA10 SCGB1A1 GPR149 PRELP NIPAL3 PNMA5 P2RX2 LHX2 SLC16A12 NYAP2 DIPK1B EXOC7 CRYBA1 SLC22A13 SLC45A2 ZNF821
AP1G2 CLRN2 GARIN6 RABL2A AGBL5 SH3TC2 SLC28A3 ELF2 PGR CD274 OCM IRX1 HPX TGM1 DYDC1 CLEC6A LATS2 FSD1 TCIM CD8A C12orf57 TLE5 HRH4 FAM178B CTNS
KCNJ1 ISL1 NEUROD2 HTR1B ZKSCAN5 TTC39C CARNMT1 ATOH1 DHRS2 CA1 TNFRSF11B ADAM2 RAB40AL TPBGL RLBP1 C1QTNF9B CHRM1 KLHL28 LOC124909439 GABPB1 IFITM10
